Organism: Homo sapiens
Source: Enrichr library Proteomics Drug Atlas 2023
Set type: proteins whose abundance changes after treatment with a compound
Resource: https://www.nature.com/articles/s41587-022-01539-0

Up-regulated or higher (146):
ABCA3, ABCC9, ABHD18, ABITRAM, ADAMTS14, ADIRF, ANK2, ANKRD13D, ASAP3, ATF3, ATG4D, ATP5PF, ATXN7L3, B4GALNT1, BICRA, CACNA1E, CADPS, CCDC91, CEP72, CHRNA5, CHST15, CIAO3, CKS2, COMMD2, CRADD,
CREBZF, DBI, DBNL, DCLRE1C, DES, DESI2, DHRS2, DMTF1, DNAAF2, DNAJC22, DXO, EFCAB7, EIF4EBP2, ELK1, ETAA1, FAM111B, FBXL20, FXN, GINS3, GSE1, HMCES, HMCN1, HMGCR, HYAL2, IGFN1,
JRK, KCNAB1, KLF2, KLHL27, KLHL5, KMT2B, KMT2C, KSR2, LMO4, MCPH1, MED8, MEF2A, METTL25, MIB2, MIEF2, MNT, MSH5, MTSS2, NAGA, NEIL1, NOL3, NPHP3, NR1D2, NUDT7, PCNX1,
PCSK6, PDIA4, PDP2, PEX13, PIGH, PIP, PIP5K1A, POMT2, PPFIBP1, PRKX, PRXL2C, PTPRB, R3HDM4, RAB11FIP4, RAB26, RGN, RNF141, RNF19A, RPL26, S100PBP, SCNN1A, SFXN4, SIRPA, SLC12A8, SLC3A2,
SMTN, SP140, SPTA1, SUCO, TAF1L, TANC2, TAPT1, TATDN2, TCEA2, TCEANC2, TIMM10, TIMM10B, TIMM8A, TIMM8B, TMEM64, TNKS2, TOMM7, TRAF3IP2, TREX1, TRIAP1, TRIM37, TROAP, TTC27, TTC7A, TUBB3,
TXN2, TXNDC16, UQCR10, VPS37B, WHR1, WNT10B, XTBD1, YAE1, YAP1, ZBED8L, ZC4H2, ZDHHC8, ZMAT3, ZNF12, ZNF3, ZNF57, ZNF611, ZNF623, ZNF771, ZNF814, ZSCAN20

Down-regulated or lower (144):
ABCC3, TTPA, ZNF91, ONECUT2, CD58, CFAP57, LRP1, ENPP5, LTN1, ANGPTL4, KCNK1, TSPAN6, IFITM3, DCHS1, METTL4, QTGAL, RCAN3, FBXO44, NECAB3, HSPH1, ARHGEF35, TEP1, KIAA1210, TTC31, LYRM2,
NAV2, CYP1A1, SH3PXD2A, ZNF185, LEPROTL1, MPDU1, TACSTD2, TMEM120A, LAMA3, ATP2C2, CDC37, PPM1L, LMLN, RNASET2, MED30, ARHGAP22, FHIT, TLE1, SAMD8, MAGEA6, DNAH2, TFDP2, CNTROB, MED31, PITX2,
SNX16, AP4S1, TRIM15, PCSK5, SIGIRR, TFAP4, RBKS, NR1H2, CD63, ZNF264, NTAN1, INAVA, TCOF1, PAH, CEP104, DNAJB9, MEX3C, WSB2, TMEM129, PDE4DIP, PAQR4, GLS, MORC4, XRCC5, LRP10,
OTC, NRXN3, BHMT, MIPOL1, TPK1, NEBL, RNF149, SET, SGSM1, TSSC4, SLC17A5, KCNAB2, IER5L, LAPTM4A, TTC9C, B4GALT5, ZSWIM3, ASB13, DNAJB5, PSMC1, PALM3, TSC22D1, GEM, SLC35C1, ATP6V0C,
FAM120C, ZNF446, KDELR2, AGPAT4, ZNF808, ATP23, RNF13, GPRC5A, TSKU, OPA3, RFXAP, ZNF532, RANBP17, GPD1, PCMTD1, IFT22, TNFRSF10B, HLA-F, ROGDI, DYNC2LI1, LAMTOR4, POLR2H, PARP8, ZNF174, SLC35B1,
TTN, TBC1D13, PTTG1IP, BCLAF3, RNF111, PROSER3, SPRED1, TM2D3, ZNF263, VPS13A, NOS3, FTL, TMEM59, HMBOX1, SEC61B, FN1, TOX2, ZNF526, CETN1

Gene set: Fluconazole
